Organism: Homo sapiens
Source: Harmonizome dataset Tahoe Therapeutics Tahoe 100M Perturbation Atlas
Set type: drug perturbation
Association: gene-drug perturbation associations by differential expression of gene following drug perturbation
Measurement: gene expression by RNA-seq

Increased expression (100):
FAT1, P4HA1, TOP2A, MKI67, NPM1, ERRFI1, NFAT5, DSPP, ZCCHC7, HNRNPU, CENPF, TMF1, P4HB, HUWE1, MGAT5, TTC3, PCM1, MACF1, ASPM, DLG1, PTK2, ENO1, LDHA, PABPC1, PCBP2,
TXNIP, ERBIN, CTBP2, CDC42BPA, LRBA, SYNE2, RERE, TOR1AIP2, PARD3, ANKRD11, EHBP1, MBNL1, TEAD1, ADD3, MYH9, GOLGB1, SRRM1, LMO7, MKLN1, CUX1, SLCO1B3, WWC1, CLOCK, ASH1L, ANKRD17,
ROCK2, FLNB, RNF213, SERINC5, MSI2, FNIP1, LPP, ERC1, KDM2A, DSG2, PAPOLA, DIP2B, AKAP13, TLN1, UBA6, SPTBN1, CLTC, RBM47, NF1, SBNO1, RAD50, ILF3, MAGI3, BIRC6, FRMD5,
SETD5, DSCAM, EPCAM, PTBP3, COG6, DOCK5, EPRS1, ITPRID2, CMIP, SFPQ, LCOR, AGO3, SPTAN1, ZFHX3, FRYL, NCOR1, NFIA, DIAPH2, PATJ, MYOF, APOLD1, CRIM1, PPFIBP1, ARF4, BAZ2B

Decreased expression (100):
GAPDH, HSPA5, LOC112694756, GBE1, TPT1, TMSB10, TXNRD1, RPL35A, RPLP1, RPS8, HMGA1, HNRNPA2B1, RPLP0, S100A10, RPS6, MT2A, PRELID2, ERO1A, RPL23, KIAA1217, RPL27A, RPLP2, RPS24, RPS12, RPL9,
RPL30, EIF1, FHIT, RPS21, RPL4, RPL34, RRBP1, RPL11, RPL26, RPL37A, WWOX, RPS19, SDC4, RPS20, RPL36, FTL, KRT8, RPL35, OGA, ICAM1, PLEC, EGR1, RPL12, RPS27A, RPL38,
WDR45B, RACK1, LSR, RPL27, SLC7A11, RPS17, RPL17-C18orf32, ANKRD12, METTL15, NFE2L2, SEPTIN2, ASNS, RPS2, RPL19, MORF4L1, TNFRSF10B, HSPD1, RPS16, SREK1, TNKS, COPB2, RPL28, PPP2CA, AHNAK, TM9SF3,
PTBP1, FUS, WDR26, ANXA2, FLNA, STAT1, UBA52, S100A9, HLA-B, FTH1, CARS1, TUBB4B, RPS27, PNRC1, MATR3, EIF4H, PFKFB3, UBE2D3, RPS15, QRICH1, RBM39, SENP5, IER3, HMGB1, BCKDHB

Gene list: Perindopril (erbumine)_HCT15
Perindopril (erbumine) perturbation in HCT15 cell line (Tahoe Therapeutics)
